Organism: Homo sapiens
Source: Harmonizome dataset Tahoe Therapeutics Tahoe 100M Perturbation Atlas
Set type: drug perturbation
Association: gene-drug perturbation associations by differential expression of gene following drug perturbation
Measurement: gene expression by RNA-seq

Increased expression (100):
- PDE4D (phosphodiesterase 4D)
- CDH11 (cadherin 11)
- KIF5B (kinesin family member 5B)
- TTC17 (tetratricopeptide repeat domain 17)
- PDE10A (phosphodiesterase 10A)
- NAMPT (nicotinamide phosphoribosyltransferase)
- PRRC2C (proline rich coiled-coil 2C)
- EXT1 (exostosin glycosyltransferase 1)
- NKTR (natural killer cell triggering receptor)
- HSP90AA1 (heat shock protein 90 alpha family class A member 1)
- KMT2E (lysine methyltransferase 2E (inactive))
- ROBO1 (roundabout guidance receptor 1)
- RAB7A (RAB7A, member RAS oncogene family)
- NKD1 (NKD inhibitor of Wnt signaling pathway 1)
- MKLN1 (muskelin 1)
- ARHGEF12 (Rho guanine nucleotide exchange factor 12)
- FBXO11 (F-box protein 11)
- AKAP13 (A-kinase anchoring protein 13)
- MAML2 (mastermind like transcriptional coactivator 2)
- SHOC2 (SHOC2 leucine rich repeat scaffold protein)
- CUX1 (cut like homeobox 1)
- COG5 (component of oligomeric golgi complex 5)
- IMMP2L (inner mitochondrial membrane peptidase subunit 2)
- BCAR3 (BCAR3 adaptor protein, NSP family member)
- RPL26 (ribosomal protein L26)
- NUFIP2 (nuclear FMR1 interacting protein 2)
- SND1 (staphylococcal nuclease and tudor domain containing 1)
- FXR1 (FMR1 autosomal homolog 1)
- PDLIM5 (PDZ and LIM domain 5)
- SLC2A3 (solute carrier family 2 member 3)
- THOC2 (THO complex subunit 2)
- DYRK1A (dual specificity tyrosine phosphorylation regulated kinase 1A)
- RABGEF1 (RAB guanine nucleotide exchange factor 1)
- FUS (FUS DNA/RNA binding protein)
- UBE2D3 (ubiquitin conjugating enzyme E2 D3)
- USP34 (ubiquitin specific peptidase 34)
- SLC38A2 (solute carrier family 38 member 2)
- BAZ2B (bromodomain adjacent to zinc finger domain 2B)
- P4HA1 (prolyl 4-hydroxylase subunit alpha 1)
- SERPINE1 (serpin family E member 1)
- HDLBP (high density lipoprotein binding protein)
- HSP90B1 (heat shock protein 90 beta family member 1)
- MEF2A (myocyte enhancer factor 2A)
- PSD3 (pleckstrin and Sec7 domain containing 3)
- GLS2 (glutaminase 2)
- OGA (O-GlcNAcase)
- PGK1 (phosphoglycerate kinase 1)
- HSPD1 (heat shock protein family D (Hsp60) member 1)
- MAP4 (microtubule associated protein 4)
- LAMC1 (laminin subunit gamma 1)
- PUM1 (pumilio RNA binding family member 1)
- ATXN2 (ataxin 2)
- SBF2 (SET binding factor 2)
- ARL15 (ARF like GTPase 15)
- SGMS1 (sphingomyelin synthase 1)
- HNRNPA3 (heterogeneous nuclear ribonucleoprotein A3)
- NCKAP1 (NCK associated protein 1)
- NPTN (neuroplastin)
- SMG1 (SMG1 nonsense mediated mRNA decay associated PI3K related kinase)
- CYRIB (CYFIP related Rac1 interactor B)
- SNAP25 (synaptosome associated protein 25)
- GPHN (gephyrin)
- PTBP3 (polypyrimidine tract binding protein 3)
- EIF4G2 (eukaryotic translation initiation factor 4 gamma 2)
- FMNL2 (formin like 2)
- EFNA5 (ephrin A5)
- DGKD (diacylglycerol kinase delta)
- TXNRD1 (thioredoxin reductase 1)
- DNAJC3 (DnaJ heat shock protein family (Hsp40) member C3)
- CANX (calnexin)
- DSPP (dentin sialophosphoprotein)
- FOXO3 (forkhead box O3)
- GPC6 (glypican 6)
- PPFIA1 (PPFI scaffold protein A1)
- GAPVD1 (GTPase activating protein and VPS9 domains 1)
- MED13 (mediator complex subunit 13)
- PCCA (propionyl-CoA carboxylase subunit alpha)
- CDC73 (cell division cycle 73)
- LUC7L3 (LUC7 like 3 pre-mRNA splicing factor)
- NPAS2 (neuronal PAS domain protein 2)
- SPTBN1 (spectrin beta, non-erythrocytic 1)
- ZFAND3 (zinc finger AN1-type containing 3)
- PPP1R12A (protein phosphatase 1 regulatory subunit 12A)
- ADAR (adenosine deaminase RNA specific)
- EIF4A1 (eukaryotic translation initiation factor 4A1)
- WDR45B (WD repeat domain 45B)
- MTDH (metadherin)
- ARID1B (AT-rich interaction domain 1B)
- DNAJC5 (DnaJ heat shock protein family (Hsp40) member C5)
- AHNAK (AHNAK nucleoprotein)
- OSBPL9 (oxysterol binding protein like 9)
- SERINC1 (serine incorporator 1)
- AP3S1 (adaptor related protein complex 3 subunit sigma 1)
- LMNA (lamin A/C)
- IGF1R (insulin like growth factor 1 receptor)
- PICALM (phosphatidylinositol binding clathrin assembly protein)
- TCF7L2 (transcription factor 7 like 2)
- LOC102724023 (glutamine amidotransferase class 1 domain containing 3B)
- RBM39 (RNA binding motif protein 39)
- PDPK1 (3-phosphoinositide dependent protein kinase 1)

Decreased expression (100):
- VIM (vimentin)
- PTMA (prothymosin alpha)
- GAPDH (glyceraldehyde-3-phosphate dehydrogenase)
- TMSB10 (thymosin beta 10)
- FN1 (fibronectin 1)
- ASPH (aspartate beta-hydroxylase)
- EGFR (epidermal growth factor receptor)
- RBPJ (recombination signal binding protein for immunoglobulin kappa J region)
- ANKRD12 (ankyrin repeat domain 12)
- ZSWIM6 (zinc finger SWIM-type containing 6)
- AKAP12 (A-kinase anchoring protein 12)
- ARID2 (AT-rich interaction domain 2)
- RPS27A (ribosomal protein S27a)
- B2M (beta-2-microglobulin)
- CXCL8 (C-X-C motif chemokine ligand 8)
- ZCCHC7 (zinc finger CCHC-type containing 7)
- RPLP2 (ribosomal protein lateral stalk subunit P2)
- RPL34 (ribosomal protein L34)
- SQSTM1 (sequestosome 1)
- RPL36A (ribosomal protein L36a)
- MYO1E (myosin IE)
- ACTG1 (actin gamma 1)
- HMGA2 (high mobility group AT-hook 2)
- BHLHE40 (basic helix-loop-helix family member e40)
- RPL35A (ribosomal protein L35a)
- KANSL1 (KAT8 regulatory NSL complex subunit 1)
- PPP3CA (protein phosphatase 3 catalytic subunit alpha)
- NIPBL (NIPBL cohesin loading factor)
- SMURF1 (SMAD specific E3 ubiquitin protein ligase 1)
- EIF1 (eukaryotic translation initiation factor 1)
- FTH1 (ferritin heavy chain 1)
- HNRNPA2B1 (heterogeneous nuclear ribonucleoprotein A2/B1)
- RPS6 (ribosomal protein S6)
- LRP1B (LDL receptor related protein 1B)
- THSD4 (thrombospondin type 1 domain containing 4)
- RPL27A (ribosomal protein L27a)
- ERBIN (erbb2 interacting protein)
- LPP (LIM domain containing preferred translocation partner in lipoma)
- RPLP1 (ribosomal protein lateral stalk subunit P1)
- MED13L (mediator complex subunit 13L)
- RTN4 (reticulon 4)
- TTC3 (tetratricopeptide repeat domain 3)
- ANKIB1 (ankyrin repeat and IBR domain containing 1)
- HERC4 (HECT and RLD domain containing E3 ubiquitin protein ligase 4)
- KDM2A (lysine demethylase 2A)
- TPT1 (tumor protein, translationally-controlled 1)
- ENO1 (enolase 1)
- CDC27 (cell division cycle 27)
- RACK1 (receptor for activated C kinase 1)
- IFIT2 (interferon induced protein with tetratricopeptide repeats 2)
- GNAS (GNAS complex locus)
- AREG (amphiregulin)
- ITGA6 (integrin subunit alpha 6)
- RPS29 (ribosomal protein S29)
- NDRG1 (N-myc downstream regulated 1)
- ATP11A (ATPase phospholipid transporting 11A)
- DSCAM (DS cell adhesion molecule)
- PLOD2 (procollagen-lysine,2-oxoglutarate 5-dioxygenase 2)
- FOXP1 (forkhead box P1)
- MAP4K4 (mitogen-activated protein kinase kinase kinase kinase 4)
- MT2A (metallothionein 2A)
- OSMR (oncostatin M receptor)
- RPLP0 (ribosomal protein lateral stalk subunit P0)
- CAMTA1 (calmodulin binding transcription activator 1)
- NR3C1 (nuclear receptor subfamily 3 group C member 1)
- MORF4L2 (mortality factor 4 like 2)
- GPRC5A (G protein-coupled receptor class C group 5 member A)
- RPL23 (ribosomal protein L23)
- RPL37A (ribosomal protein L37a)
- ASAP1 (ArfGAP with SH3 domain, ankyrin repeat and PH domain 1)
- CHD1 (chromodomain helicase DNA binding protein 1)
- MAP3K2 (mitogen-activated protein kinase kinase kinase 2)
- SLTM (SAFB like transcription modulator)
- ANXA2 (annexin A2)
- DENND1A (DENN domain containing 1A)
- PABPC1 (poly(A) binding protein cytoplasmic 1)
- PTK2 (protein tyrosine kinase 2)
- SLC12A2 (solute carrier family 12 member 2)
- DCBLD2 (discoidin, CUB and LCCL domain containing 2)
- RPS8 (ribosomal protein S8)
- RPL15 (ribosomal protein L15)
- TBL1XR1 (TBL1X/Y related 1)
- NF1 (neurofibromin 1)
- RFX7 (regulatory factor X7)
- EEF2 (eukaryotic translation elongation factor 2)
- SEC31A (SEC31 homolog A, COPII component)
- RPL12 (ribosomal protein L12)
- RPS16 (ribosomal protein S16)
- RSF1 (remodeling and spacing factor 1)
- FOXJ3 (forkhead box J3)
- KPNB1 (karyopherin subunit beta 1)
- FAF1 (Fas associated factor 1)
- GSE1 (Gse1 coiled-coil protein)
- RSRC1 (arginine and serine rich coiled-coil 1)
- PDE8A (phosphodiesterase 8A)
- ANKRD28 (ankyrin repeat domain 28)
- PRKCA (protein kinase C alpha)
- MYOF (myoferlin)
- ARPC1B (actin related protein 2/3 complex subunit 1B)
- RAB6A (RAB6A, member RAS oncogene family)

Set: Tranilast_NCI-H596
Tranilast perturbation in NCI-H596 cell line (Tahoe Therapeutics)
